Organism: Homo sapiens
Source: Enrichr library Gene Perturbations from GEO
Set type: genes differentially expressed after knockdown, knockout, mutation or overexpression of the named gene
Resource: http://www.ncbi.nlm.nih.gov/geo/

Up-regulated or higher (220):
ABHD17A, ADCY6, ADGRE5, ADIRF-AS1, ADORA2B, ANGPT4, ANKRD20A3P, ANO7, APCDD1, AQP9, ARHGEF3, ART5, ASB12, ATG2A, ATP12A, ATXN8OS, B3GNT3, BCKDHA, BCL7C, BEX2, BLOC1S4, BMP15, BMP4, C19orf84, CA14,
CAPNS2, CASC23, CATSPER1, CBX4, CCL14, CCM2L, CCNP, CCR5, CD177, CD27, CD40LG, CD55, CD7, CD82, CEACAM19, CHL1-AS2, CHST15, CILP, CMTM5, CNR2, COL23A1, CTF1, CTNNBIP1, CYP4F12, CYTIP,
DANCR, DBH-AS1, DDB1, DIPK1C, DRC1, DTX1, DUSP2, ECEL1, EFNA1, ELFN1, EMC6, ERVV-1, FAM50B, FLI1, FNDC4, FOLR1, FRMPD3, FXYD3, GAL3ST3, GFOD1, GIMAP6, GPR21, GRPR, GSTM5, GTF3A,
HBA1, HDGFL1, HES4, HES5, HEY1, HLA-G, HOXC8, HTRA1, ICOS, ID1, IER5, IGLV3-19, INKA2-AS1, ISCU, KCNN1, KDM5B, KRT71, KRTAP4-8, LARGE2, LAX1, LCN15, LDHAL6A, LINC00520, LINC00865, LOC100129098,
LOC100129447, LOC100133089, LOC100505711, LOC100506858, LOC100506870, LOC100509639, LOC101928435, LOC101929268, LOC101929478, LOC153811, LOC219688, LOC284933, LOC285638, LOC285812, LOC729870, LRRC32, LRRC43, LRRC52, LUZP4, LYSMD2, MAFB, MAMLD1, MEST, MFAP2, MIF,
MIR124-1HG, MIR3936HG, MISP, MLPH, MRGPRF-AS1, MT-ATP6, MT1E, MYOC, NECAB2, NEURL3, NKX2-5, NLGN4X, NMUR2, NRARP, NRROS, OR4D2, OR51I2, PABPC1L2B, PAMR1, PCDHGA9, PCDHGB5, PCOLCE-AS1, PDP2, PLCD1, PLEK2,
POFUT4, POM121L12, PRKCH, PRNP, PRPH, PRR5, PRR7, PSORS1C2, PTTG3P, RAB3IL1, RAB4A, RBM18, RHEX, RIPK3, RPL18AP3, RPL26, S100A16, SCAND1, SERPINA9, SETP4, SH2B2, SH3BP1, SLC5A5, SLC5A8, SLC6A17,
SLIRP-OT1, SNHG4, SNHG6, SNORA71B, SNORA78, SNORD89, SPATA31D1, SPATA31H1, SPR, SPRR4, SRL, STAC, STX1B, SUMO4, SUSD4, TAC3, TECTB, TESK2, TIMP1, TMC2, TMEM138, TMEM158, TMEM190, TMEM95, TOX2,
TPSG1, TRGV3, TRIM44, TSLIG3C, TUBB6, UBE2NL, UBL4B, USH1G, USP44, UTS2R, VASP, VGLL2, VIPR1, VPS37B, ZAP70, ZFP3, ZMYND11, ZNF598, ZNF619, ZNF791

Down-regulated or lower (380):
RTL6, LOC100506201, IFI44, H1-4, LRGUK, IDI2-AS1, OTX2-AS1, DPY19L1P1, TMEM101, LOC100288985, RGPD2, NBEAP1, ZFP14, TECRL, APMAP, DFFB, ABCB4, STAP1, UNC5CL, POGLUT3, HTR2B, LENG8, C15orf32, APELA, ZNF543,
LOC101928052, MINAR1, LOC101929497, POLI, FNBP1L, LSM14B, LOC100506767, GABPB1-AS1, LOC221814, SHISA2, LOC100505709, SYT1, TGS1, HENMT1, LOC283588, LINC00471, GLI4, LOC100506234, SMIM17, FLJ11292, LINC00895, TIGD6, GRHL2, SUN3, KBTBD11,
ANKRD19P, PRRC2C, XRCC2, LINC00328, ADSS2, ANKRD36, DNASE1, DNAI7, CCDC144BP, SYNC, ERMAP, UGT2B28, LOC100288320, ARL15, IK, MIF-AS1, DPPA3, PLGLB1, SMG1, LOC151878, TRIM35, SCN3A, C9ORF38, PSMC3IP, ALDOAP2,
SPANXB1, PIWIL1, GADL1, FAM174B, LOC100996255, HTRA4, LOC100510697, LOC101928386, CALM3, LIN28B, LY96, LTN1, LOC100288745, LINC00102, PMCH, OARD1, EIF3C, CCR6, ZNF528, LINC01085, LOC100507557, ASPM, LOC100128868, LOC100509558, SLC24A5,
ALPL, LOC648556, GCSAML, ZNF521, LOC101927648, LOC100130429, SUDS3, FEM1A, TPTE, ATP6V0E1, DEFB122, LOC100506558, ERVW-1, LRRC17, ANKRD30B, C19orf44, AP5B1, MRPL52, ACTR3BP2, ANKRD12, KRTAP19-3, MAP4, GRB14, DSC1, GIPC2,
MGC70870, CREG2, KANSL1-AS1, ANKRD20A9P, TMEM91, LOC100288438, LOC100507273, LOC400464, GNGT1, LOC284244, LOC100507328, LECT2, LOC100506245, PRDM13, LOC100132356, A1BG-AS1, H1-10, RGCC, LRRK2, SEPTIN7P9, ICMT-DT, LINC00862, TMEM212, LPAR4, TP53TG3B,
EME2, RNLS, GPR65, POTEM, CCDC18, PRO1804, USP3-AS1, LINC01333, PCAT18, LINC02076, H3C11, ZNF490, LOC100506497, USP37, DPPA2, LOC100288693, CD302, GLCE, LOC101927358, NAIP, DKFZP586B0319, H1-5, LOC286272, VANGL2, RAG1,
LOC100287497, PI4K2B, MAGI2-IT1, PLGLA, PAQR7, GPAT3, CYP4Z1, FLJ36848, PHLPP1, LOC102659288, GUSBP2, DEMA1, FLJ36840, C20ORF66, LOC100507168, PIM1, LOC100508591, MT-ND6, LOC100507375, QRICH1, LOC100996286, ZNF816, HHIP, ANKRD20A5P, CRYBG3,
SYCP1, ORF1, LINC00597, DNTT, TMEM200B, RNASE6, FRRS1, LOC101927164, DEFB108B, GAN, ZNF836, ESCO1, RAD51L3-RFFL, KIAA0087, LINC00342, POU6F2, PAXIP1-AS2, LOC100288069, ZNF532, WDR64, ADRA2A, LOC283861, LOC158434, IL10RB-DT, GNRHR2,
ENTPD1-AS1, EXD1, BLNK, LINC00566, LOC100507564, FRY-AS1, SLX4IP, LOC100505609, NEMP2, ZDHHC23, ANKRD36B, GOLGA8A, PMS2P4, ASAP1-IT2, MSS51, PLCG1-AS1, GAGE1, LOC101927539, LINC00954, LOC100093631, LOC100129917, SNORD114-3, PDXDC2P, LOC100287590, H2AC18,
MATN2, RUSC1-AS1, LOC149401, ZNF675, LINC01091, CT45A1, GHET1, LOC101926996, MIR214, SELL, PCMTD2, H1-3, RPLP2, LOC100134822, LINC00623, PANK2, LOC100130911, RGPD1, TLK1, LINC00662, CXorf65, LOC642236, RGPD6, DAPK1, LOC101927709,
LOC101927770, LOC100507424, EP300-AS1, JPX, JAG1, MGC12488, EEF1D, SIRPB2, RSPH10B2, TTTY1, HSDL1, CCNA1, LOC100505497, TM6SF1, C10orf95-AS1, LINC01393, ACTMAP, MALAT1, OLMALINC, GAFA3, MRPL41, CDR1, SNORD8, FGF7, P2RY14,
FAM111B, LRRC37A, NEIL2, LINC00607, RPS2P45, CFAP299, LOC441259, CATR1, ADGRL4, PEG3-AS1, TRPV1, FLJ38773, LINC00937, LOC100289550, NIPAL1, PRTFDC1, UBE4B, LOC653513, GRM3, UGT1A8, HHCM, SLC14A1, LOC100506828, MTPN, EPR1,
BBS2, SNORA66, WHAMM, LINC02603, ZNF808, LOC100506083, EMC7, CT45A3, LOC100508426, DENND2D, OXTR, FKBP9, ABCA17P, AS3MT, LINC00664, TXN, ERC2-IT1, LINC00276, PKD1L1-AS1, LINC00550, GAGE8, LOC729580, SMIM31, DSPP, DEFB105A,
DDX6, B3GNT9, LYSMD1, KLRC1, ACVR2B-AS1, ZBED6, LINC00113, SLC9B1, LOC283922, COXFA4L3, ACKR4, ZNF141, AMY1A, BAZ1B, MRPL45P2, TRAM2-AS1, CCDC39, LOC100506718, LINC00624, PLGLB2, TMEM150C, LRP11, HMMR-AS1, LOC100506395, EP300,
LOC100509683, LOC348162, ZNF479, FGF20, NANOG

Gene list: NOTCH1 Reactivation  (WASHOUT - 4 Hours) human GSE29544 sample 2568
Study: GSE29544
